# GSE217378_2_v_0_lin28b_mouse

Organism: Mus musculus (genes given as human orthologs)
Source: Harmonizome dataset RummaGEO Gene Perturbation Signatures
Set type: gene perturbation
Association: gene-gene perturbation associations by differential expression of genes across RNA-seq samples from NCBI GEO
Measurement: gene expression by RNA-seq

14837t pdac cell line cells wt vs lin28b ko 15376t pdac cell line cells knockout (RummaGEO, )

Increased expression (520):
A1CF, AAK1, AASDH, ABCA9, ABCB1, ABL2, ACSM5, ACVR2B, ADAMTS1, ADAMTS10, ADAMTS4, ADAMTS9, ADCK1, ADCY7, ADH7, ADSL, AFG2B, AGGF1, AGK, AKAP6, AKT3, ALMS1, ANKEF1, ANKRD55, ANKS1B,
ANPEP, ANTXRL, ANXA7, AOX1, AP1B1, AP3B1, APBB1IP, APLF, APOBR, ARAP2, ARF4, ARHGEF19, ARL5A, ARL6IP1, ARL6IP5, ARMH2, ARSB, ARSJ, ASAP1, ASCC2, ASRGL1, ATF4, ATG7, ATP10A, ATP4B,
ATP6AP2, ATP6V1C2, ATP6V1H, ATXN7L3B, B4GALT3, BARD1, BCAT1, BCL2L13, BCL2L14, BIN2, BLNK, BMPR1A, BNC1, BPHL, BRAF, BRINP2, BRME1, C16orf46, C2orf68, C5orf52, C6orf62, CA13, CABP7, CADM1, CALD1,
CARS1, CASP7, CATSPERQ, CCDC117, CCDC172, CCDC200, CCDC54, CCDC91, CCKBR, CCN6, CCND2, CDC14B, CDH6, CDK5RAP1, CFAP300, CFI, CHAC1, CHAD, CHD6, CLCN1, CLHC1, CNOT9, CNPY2, COBLL1, COL12A1,
CPLX1, CRADD, CRIPTO, CRYBG3, CTBS, CUBN, CUTC, CWC22, CYCS, CYP1B1, CYP4V2, DBNL, DCAF17, DCLK2, DCP1A, DDX17, DDX19B, DENND5B, DENND6A, DEUP1, DHRS9, DHX35, DIDO1, DKK4, DMPK,
DNAI2, DPEP3, DRG1, DSEL, DTWD2, DUS2, DUSP23, E2F3, E2F6, EDARADD, EIF3L, EIF4ENIF1, ELAPOR2, ELAVL2, EML5, ENC1, ENTHD1, EPB42, EPRS1, ERBIN, ERICH2, ERICH5, ETV6, EWSR1, EXOC2,
EXOC4, FA2H, FAF2, FAM111A, FAM169A, FAM193B, FAM24A, FAM32A, FAM3C, FAM89A, FASTKD4, FBXO43, FETUB, FGGY, FIGN, FMO4, FOXA1, FUBP1, GABARAPL1, GALNT7, GARS1, GATA2, GFM2, GFUS, GGA2,
GHRL, GLE1, GNB5, GNPDA1, GNPDA2, GPM6B, GPR37, GRAP2, GRHL2, GRM2, GRPEL2, GSDME, GTPBP10, GZF1, HECW1, HEPH, HEXD, HHIPL2, HNRNPF, HNRNPU, HPGDS, HPX, HSD17B2, HTRA3, HYDIN,
IARS1, ICE1, IFT122, IGFBP5, IGFBPL1, IL6ST, IL7, ING3, IPCEF1, IRF8, IRS1, ITK, ITPR2, ITPRID1, IZUMO1R, JADE1, KANSL3, KARS1, KATNAL2, KCMF1, KCNIP1, KCNJ14, KDM6A, KDSR, KHDRBS3,
KIAA1191, KIF27, KLF12, KLHDC8A, KRT26, KRT27, KRT6A, KYAT3, LAMB1, LDLRAD1, LGALS2, LGSN, LHPP, LIF, LIG3, LIN28B, LMAN2, LPAR4, LPCAT1, LRGUK, LRP11, LRRC3, LRRC61, LSM8, LSP1,
M6PR, MALT1, MAP2K4, MAP2K5-DT, MAPT, MARCHF8, MCOLN2, MCTS2, MEP1A, METTL1, METTL17, METTL27, METTL2A, MFSD1, MKRN2, MLEC, MLIP, MMP16, MMP21, MMP9, MN1, MORC2, MPG, MROH6, MSANTD7,
MTHFD1L, MTR, MYH10, MYH7, MYL11, MYO1B, NAA40, NABP1, NARS1, NAV3, NECAP1, NEFM, NETO2, NEXN, NF2, NFU1, NGF, NIPSNAP1, NNT, NOP16, NOX4, NPHS1, NPR3, NQO1, NR1H3,
NRCAM, NRP2, NSUN2, NUPR1, NXT2, OTOR, PAG1, PAIP1, PALS2, PAN2, PATZ1, PBX1, PCED1A, PCYT1B, PDE6C, PDE8B, PDIA4, PDIA6, PDYN, PECR, PES1, PET117, PHC1, PI4K2B, PIAS2,
PIP4P1, PIPOX, PJVK, PKD1L1, PKIA, PLA2G4A, PLAAT1, PLAGL1, PLCB1, PLEKHA5, POLDIP3, POLM, POLR1A, POLR3A, PON2, POU6F1, PPFIA2, PPFIBP1, PPIC, PROS1, PRRC2C, PRSS12, PTCH1, PTCHD1, PTGIS,
PXDN, R3HDML, RAF1, RASA1, RBFOX2, RBM11, RBM12, RBM22, RBP4, RBPMS2, RDX, RFT1, RGS19, RGS20, RHBDD3, RIN2, RING1, RIPK1, RNF185, RPS23, RTKN2, RTL3, SACK1C, SAG, SAMD8,
SATB2, SCEL, SCMH1, SDC2, SEMA3A, SEMA3C, SEPTIN11, SERPINB2, SERTAD2, SETD5, SF3A1, SFXN2, SGIP1, SHMT2, SHQ1, SIX1, SLAMF6, SLC17A8, SLC1A1, SLC1A4, SLC34A2, SLC35D2, SLC38A1, SLC38A7, SLC38A8,
SLC39A8, SLC6A19, SLC6A4, SLC7A11, SMAD5, SMARCB1, SMOC2, SMYD5, SNX10, SNX2, SNX9, SOCS2, SORL1, SOX5, SPACA6, SPARC, SPATA6, SPATA6L, SPG11, SPOP, SPPL2B, SPRED1, SPTA1, SPX, ST8SIA4,
STEAP4, STING1, STK11IP, STK4, STRBP, STX1A, SULF1, SWAP70, SYNE3, SYNPR, TAX1BP1, TEAD4, TENT4A, TENT4B, TERT, TFAP2A, TGFB3, THG1L, THOC3, THOC5, TIFA, TLK1, TLK2, TLN2, TM7SF3,
TMCC3, TMED1, TMEM156, TMEM243, TMEM267, TMEM63C, TMEM87B, TMF1, TNFRSF13B, TPD52L2, TRAF6, TRIB3, TRIM56, TRIM66, TRIM71, TRPM7, TTN, TUG1, TULP3, TXNDC15, UBE2U, UNC13C, UNC5CL, UPP1, USP26,
USP39, UTP14A, UVRAG, VAV3, VCAN, VEGFC, VEGFD, VWDE, WASHC2C, WDFY1, WDR31, WDR41, WDR45, WDR7, WFDC2, WT1, YKT6, YWHAH, ZBED3, ZBTB10, ZBTB2, ZBTB21, ZC2HC1A, ZC3H12D, ZC3HAV1,
ZC3HAV1L, ZC4H2, ZEB2, ZFHX4, ZFP36L1, ZFYVE26, ZFYVE9, ZHX1, ZMAT2, ZNF142, ZNF202, ZNF322, ZNF446, ZNF449, ZNF667, ZNF697, ZNF7, ZNF786, ZNRF2, ZYX

Decreased expression (1031):
AAGAB, AAMDC, ABCC3, ABCC5, ABCD3, ABHD17C, ABLIM2, ACAA1, ACAD9, ACAT1, ACHE, ACKR3, ACO1, ACOX1, ACP5, ACSL4, ACTN1, ADA, ADAM10, ADAM8, ADAM9, ADAMTSL5, ADAP1, ADCY1, ADD3,
ADGRA2, ADGRE5, ADGRG2, ADGRG5, ADPRH, ADRA1B, ADRA1D, AFDN, AGA-DT, AIFM2, AK1, AKAP13, AKIRIN2, ALDH1A3, ALG11, ALG2, ALOX5AP, ALS2CL, AMMECR1, AMOTL1, ANK1, ANKDD1B, ANKRD44, ANKRD6, ANO10,
ANXA13, ANXA5, ANXA6, AP2A2, AP2M1, AP2S1, APH1B, APLP2, APOB, APTX, AQP5, AQP8, ARC, ARFIP1, ARHGAP35, ARHGDIG, ARHGEF10, ARHGEF10L, ARHGEF16, ARHGEF18, ARHGEF2, ARHGEF7, ARIH2, ARL2BP, ARL4C,
ARMC1, ASH2L, ASPNAT, ATF1, ATG9B, ATOX1, ATP6V0C, ATP7B, ATP8A1, ATXN10, AVIL, AZGP1, B3GALNT1, B4GALNT2, B4GALT1, BAG1, BAIAP2L1, BCAM, BCKDK, BCL11B, BCL3, BHLHA15, BHLHE41, BIK, BIRC2,
BMP8A, BMP8B, BPGM, BRAT1, C11orf24, C1orf116, C1QTNF12, C4orf46, C6orf132, C6orf141, C6orf89, C8orf58, CA11, CALML4, CAMK1D, CAMK2N1, CAMSAP3, CAPN10, CAPNS1, CARD10, CASP8AP2, CASZ1, CBLC, CBLN3, CBR1,
CCDC107, CCDC167, CCDC51, CCDC71, CCN2, CCN3, CCNA2, CCND1, CCNG1, CD276, CD81, CDC26, CDC42, CDC42EP2, CDC42EP3, CDC42SE2, CDCA2, CDCP1, CDH13, CDH3, CEACAM16, CEBPZOS, CELSR1, CEMIP2, CENPT,
CETN2, CGN, CGNL1, CHAMP1, CHKA, CHMP2B, CHMP4C, CHMP5, CHRNA1, CHST11, CHST12, CHST13, CHTOP, CIAO3, CILK1, CISD1, CISD3, CLCC1, CLDN18, CLDN19, CLDN3, CLK2, CLPX, CLTA, CLU,
CMBL, CMTM6, CMTM7, CMTM8, CNFN, CNKSR1, CNOT10, COL1A1, COL5A1, COLGALT1, COPS3, CORO2A, COX19, COX5A, COX7A2, COX7A2L, CPLANE1, CPNE2, CPPED1, CRACR2A, CRB3, CREB3, CRKL, CRTC2, CRYBB1,
CRYL1, CSNK2B, CTCFL, CTDSPL, CTNNB1, CTPS2, CTSC, CTSH, CUEDC1, CUL5, CX3CL1, CXADR, CYP4B1, CYP51A1, CYSRT1, CYSTM1, DAB2IP, DAD1, DAG1, DALRD3, DAP3, DAPK2, DCAF10, DCAF12, DCAF7,
DCBLD2, DCP1B, DCTN3, DCTN6, DCXR, DDAH2, DDC, DDI2, DDT, DDX39B, DEGS2, DENND1A, DEPDC7, DEPP1, DGAT2, DHCR24, DHRS1, DHRS3, DIPK2A, DLG4, DLGAP1, DLK2, DLX2, DLX3, DLX4,
DMAC1, DMKN, DNAJA1, DNAJC13, DNMBP, DOCK5, DOCK6, DOCK7, DOK2, DPF1, DROSHA, DSC2, DSE, DSTN, DSTYK, DTX4, DUSP10, DUSP5, DYNLT3, ECH1, ECM1, ECPAS, EDA, EEF1A1, EEF1AKMT1,
EEPD1, EFHC1, EGFR, EHBP1, EI24, EIF1B, EIF2AK1, EIF3F, EIF4B, ELAVL1, ELF3, ELOVL5, EMC1, EN1, EN2, ENPP5, ENTREP3, EPAS1, EPB41L2, EPCAM, EPCIP, EPHB3, EPN2, EPN3, ERFE,
ERGIC1, ERI3, ERMP1, ERRFI1, ETFA, ETFDH, ETV3, EVA1C, EXOSC3, EXOSC7, FAAP20, FADS1, FADS2, FADS3, FADS6, FAM120B, FAM20C, FAM234A, FAM234B, FAM241A, FAM43A, FAM81A, FANCG, FAR1, FAXC,
FBLN1, FBLN2, FBXL4, FBXO22, FBXO25, FBXO9, FBXW7, FCHO1, FEM1A, FER1L5, FERMT1, FES, FGF18, FGFR3, FHAD1, FKBP10, FKBP14, FNTA, FOXO1, FRMD5, FRMD6, FSCN1, FSD1L, FTH1, FUCA2,
FUOM, FUT2, FUT7, FZR1, GABARAP, GABRB2, GABRE, GALC, GALNT10, GALNT3, GAS1, GATA3, GATA5, GATAD2B, GATM, GBA1, GCH1, GCNT3, GDA, GDI1, GDPD5, GFM1, GFRA1, GGTA1, GIMD1,
GJB4, GJB5, GLCE, GLDC, GLIS2, GLS2, GLYR1, GNAI1, GNE, GNG8, GOLM2, GOLPH3, GOLT1A, GON4L, GPAT4, GPATCH11, GPC1, GPR137B, GPR68, GPRC5A, GPX1, GRAMD4, GRB10, GRHL1, GRIP1,
GSN, GTF2IRD1, GUCA1A, H6PD, HACD1, HAPLN4, HAX1, HCFC2, HDAC8, HEATR5B, HEG1, HERC1, HERPUD2, HILPDA, HKDC1, HLCS, HMG20A, HMGCLL1, HMGN1, HNF1B, HOOK1, HOXA10, HOXA13, HPCAL4, HPSE,
HRH1, HSD17B7, HSDL2, ICOSLG, IDO1, IFNAR1, IFNGR1, IFNGR2, IGSF9, IKBIP, IKBKB, IKZF4, IL15, IL17RA, IL1A, IL22RA1, IL33, ILDR2, ILF2, IMP3, IMPDH2, ING1, INKA2, INTS3, INTS8,
INTS9, INVS, IQGAP2, IQGAP3, IRF6, ISLR2, ISX, ITGB4, ITGB7, ITPRIPL2, JAG2, JCAD, JMJD8, JPT1, JRK, JTB, KALRN, KCNH3, KCNJ11, KCNK1, KCNK13, KCNN3, KCNV2, KCTD20, KDELR2,
KDELR3, KHSRP, KIAA0513, KIAA1671, KIAA1958, KIF1B, KIF21B, KIRREL3, KLC1, KLF4, KLF5, KLHL13, KLHL3, KNOP1, KRT18, KRT7, KRTCAP3, LACTB, LAD1, LAMB3, LAMC1, LBR, LDLR, LEO1, LGALS4,
LGMN, LHX9, LIAT1, LIG4, LIN7C, LIPG, LMO7, LOC124904660, LONRF1, LOXL4, LPCAT3, LRBA, LRPAP1, LRRC1, LRRC66, LRRC75A, LRRC8E, LRRFIP1, LRRFIP2, LRRK2, LTAP1, LTBP4, LURAP1L, LUZP1, LY9,
LYNX1, LYPD6B, LZTR1, MAL2, MALL, MAN2A1, MAP2K1, MAP2K5, MAP3K7, MAP6, MAP7, MAP9, MAPK1, MAPK12, MAPK6, MAPKAPK3, MARK3, MAS1, MB21D2, MCMBP, MDFIC, MDP1, ME1, MECP2, MEF2D,
MELK, METTL25B, METTL26, METTL9, MICAL2, MICALL2, MICU1, MID2, MISP, MMGT1, MMP28, MMS22L, MMUT, MND1, MNMIP1, MOGAT2, MORF4L1, MPC1, MPI, MPZL2, MPZL3, MRPL24, MRPL50, MRPL9, MRPS10,
MRPS15, MRPS31, MRTFA, MSLN, MST1R, MTA3, MTFR1, MTHFS, MTMR2, MTX1, MUC1, MXD1, MYBPHL, MYLIP, MYO1D, MYO5A, MYO5C, MYO6, MYOM3, MYRF, NACC2, NBAS, NCALD, NCAM1, NCBP1,
NCKIPSD, NCMAP, NCOA1, NDFIP2, NDRG2, NDUFA11, NDUFB6, NDUFV2, NEBL, NECTIN1, NECTIN2, NEDD4, NES, NET1, NEXMIF, NFATC2, NFIB, NFKBID, NFX1, NHERF2, NICN1, NICOL1, NIPAL1, NIPSNAP2, NKX2-5,
NMRAL1, NOL3, NOSTRIN, NOTCH1, NOXA1, NPR1, NPTXR, NR0B2, NRIP1, NRP1, NSD3, NSDHL, NT5C1A, NT5E, NTPCR, NUDT2, NUDT7, NXPH4, OAT, OCRL, ONECUT3, OPTN, OSBPL10, OSBPL11, OXA1L,
OXCT1, OXCT2, OXSR1, P3H4, P4HA2, PABPC1, PADI1, PAPSS2, PARVA, PATJ, PAWR, PCBD1, PCDH7, PCNX4, PCOLCE, PCOLCE2, PCSK5, PDE9A, PDP1, PDXDC1, PDZD11, PERP, PFKFB4, PGAP1, PHETA2,
PHLDA3, PHLDB2, PIGO, PIK3C2G, PIK3R5, PIM1, PITHD1, PJA2, PKDCC, PKHD1L1, PKP1, PKP3, PLAC8, PLAT, PLAU, PLEK2, PLEKHA7, PLEKHB2, PLIN2, PLPP1, PLPP7, PLRG1, PLTP, PLXNA2, PMAIP1,
PMEPA1, PMF1, PMP22, PNISR, POLE3, POLH, POLR1D, POLR1E, POLR2D, POLR2M, PPFIA1, PPIH, PPL, PPP1R13B, PPP1R21, PPP2R2A, PRELID3A, PREX1, PRICKLE1, PRKAA2, PRKAR2A, PRKCE, PRSS35, PRXL2A, PSRC1,
PSTPIP2, PTPN3, PTPN9, PTPRD, PTPRM, PTPRR, PWWP3B, PXK, PYGO2, QRICH1, RAB11B, RAB11FIP1, RAB12, RAB13, RAB27A, RAB2A, RAB3A, RAD23B, RALBP1, RAP1GAP2, RAP2B, RAPGEF2, RAPGEF4, RARB, RARS2,
RASGRF2, RASSF7, RBM6, RBPMS, RDH10, RDH11, REEP6, RER1, RETREG1, RFLNB, RGP1, RGS11, RHBDL2, RHOF, RIPPLY3, RNF186, RNF19A, RNF20, RNF38, RNF43, RNF7, ROR2, RPL14, RPL4, RPLP1,
RPS3A, RPS6KA1, RPUSD4, RRAGB, RRM2, RSRC1, RUNDC3B, RUSC1, RUSC2, RYK, S100A11, S100A14, S100A16, S100A6, SACK1G, SACM1L, SAMD4A, SASH1, SAT2, SBSN, SC5D, SCAMP2, SCAP, SCARA3, SCML4,
SCRN1, SDCBP, SDCBP2, SDR39U1, SEC23IP, SELENOP, SEMA3B, SEMA4A, SEMA4D, SENP6, SEPTIN5, SERINC2, SETD7, SFTA2, SH2D4A, SH3BGRL2, SH3BP4, SH3D19, SH3GLB1, SH3YL1, SHB, SHBG, SHTN1, SIGMAR1, SIM2,
SIMC1, SIPA1L2, SIX3, SKOR1, SLAMF9, SLC16A2, SLC16A3, SLC25A20, SLC25A23, SLC25A30, SLC25A51, SLC26A1, SLC2A6, SLC35A1, SLC37A1, SLC39A4, SLC40A1, SLC44A1, SLC44A2, SLC44A3, SLC44A4, SLC45A4, SLC50A1, SLC52A3, SLC60A1,
SLC7A7, SLC9D1, SLIT3, SMAD3, SMAGP, SMARCC1, SMARCD3, SMDT1, SMIM1, SMIM11, SMIM31, SMPD3, SMTNL2, SMU1, SNAI3, SNAPIN, SNRK, SNTA1, SNUPN, SNX1, SNX14, SNX27, SNX33, SORT1, SOS1,
SOX17, SOX21, SPAST, SPATA13, SPEF2, SPHK1, SPINT2, SPRY1, SPTY2D1, SRGAP1, SRSF4, SSBP2, SSR2, ST3GAL1, STARD5, STAU2, STC2, STIM2, STK39, STOML2, STX17, SULT2B1, SUOX, SV2A, SYAP1,
SYCE2, SYT16, SYT17, TACC1, TAF1, TAF13, TAF6, TBC1D2, TBC1D2B, TBCB, TCP11L1, TDP1, TENT5B, TEP1, TESK2, TFCP2L1, TFDP1, TFEB, TGFBR1, THBS3, THEM4, THEM6, THSD4, TIMM44, TIMP2,
TIPARP, TJP3, TM4SF4, TM6SF2, TMBIM1, TMBIM6, TMEM102, TMEM121, TMEM125, TMEM132B, TMEM132C, TMEM151A, TMEM158, TMEM17, TMEM185B, TMEM256, TMEM37, TMEM41B, TMEM50B, TMEM51, TMEM64, TMEM65, TMEM79, TMEM88, TMEM98,
TMOD3, TMPRSS2, TMSB4X, TMTC2, TNFRSF10B, TNFRSF11A, TNFRSF1B, TNS2, TNS4, TOMM5, TOMM6, TOPORS, TPM3, TPST1, TRAF3IP2, TRAF7, TRH, TRIM16, TRIM46, TRIM47, TSNAX, TSPAN15, TSPAN2, TSPAN7, TST,
TSTD2, TTC13, TTC38, TTLL11, TTLL7, TUBGCP3, TUSC2, TXN, UBAP1, UBAP2, UBAP2L, UBE2J1, UBE2Q1, UBE2Q2, UBE2R2, UBL3, UBL7, UBQLN4, UCP2, UFL1, UNC13B, UNC5C, UNC93B1, UQCRC1, USP4,
USP46, VAMP3, VCAM1, VCP, VPS35L, VPS36, VPS53, VSTM5, WDR72, WDR82, WHRN, WWC1, XIAP, XYLT1, YDJC, YWHAZ, ZBTB18, ZBTB5, ZBTB7C, ZDHHC3, ZFP3, ZIC2, ZNF185, ZNF189, ZNF22,
ZNF287, ZNF292, ZNF503, ZNF512, ZNF518B, ZNF629

Study: GSE217378
Link: https://rummageo.com/term-search?q=GSE217378
